Gene list: SMC3 siRNA + 6  hrs GSE38252 mcf7:352
Species: Homo sapiens
Database: Enrichr library MCF7 Perturbations from GEO
Study: GSE38252
Set type: genes differentially expressed in MCF7 cells after a perturbation
Resource: http://www.ncbi.nlm.nih.gov/geo/

Up-regulated or higher (326):
SYCP2, RTL8C, CST3, EEF2K, FAT1, C19orf33, RNVU1-7, SLC35F5, NCSTN, MAP1LC3B, AKAP1, BIK, SEMA3C, RELL2, TANC1, SMARCAD1, CCNG1, ELAPOR1, PAPSS1, MT1X, SNORD3D, SEPTIN7, RNU6-1, ZSWIM6, SELENOP,
KRT81, B4GALT1, MAP3K14, CMBL, LRP11, PSAP, IBTK, EIF2AK2, SNHG8, DENND10, MYBL1, HES4, IFIT1, SASH1, GSTK1, TXNIP, GLMP, ACTG1P4, SATB2, PTPN12, CCND1, PDP1, NABP1, RNF149, NEK6,
MT1F, TMED9, IRF9, CEBPG, TUBB2A, TMED3, HDGFL3, CBS, PDGFC, DYNLT3, TAX1BP1, TP53INP1, TMED7, RAPGEF2, ID2, MFSD6, WDFY1, STX7, ACAA2, SERPINB1, GNAI3, ASNS, IL13RA1, USH1G, SHTN1,
ADM, CD2BP2, MT1G, MT2A, VTI1B, SLC66A3, HIF1A, KRCC1, PHGDH, SCARB2, CDR2, VGLL4, SH3D19, RAB31, PPP1R2, TAP1, OVOL2, SHFL, ACAT1, LGALS1, CA12, CMTM8, HMGCS1, CCNQ, ESCO1,
EIF2AK3, TRPM7, SPHAR, IFI35, HMGCR, MTMR11, SPINT2, BRK1, APH1A, LINC01291, ABHD15, USP8, PARP9, CUEDC1, PPP3R1, AIDA, RNA18S5, CEBPB, ISG15, RIPK2, CCN2, AMTN, KPNA4, ARHGAP21, CSRP1,
SPATS2L, PTBP3, PREX1, NQO1, ISG20, RAP2A, CASTOR3P, RNU1-28P, LYSMD2, WIPI1, PNPLA8, FAM199X, ERGIC1, SLC9D1, OPTN, BMI1, EMB, NGLY1, KLF2, BCAS1, DUSP23, ABAT, USP38, MINPP1, PARP10,
HMGCL, NOP53, PPM1H, CLIC3, RNU1-3, BPNT2, KCTD12, RAB3GAP1, ARHGEF35, YES1, MAN2A1, KLHL24, PPP1R35, ETF1, ID4, SLC41A2, MT1A, CCDC90B, SMUG1, RNU4-2, ENPP5, RABAC1, TGOLN2, PGM2, TXLNA,
IFIT2, CDH3, LRP10, SIPA1L3, CPE, SH3YL1, BTG1, ITPRIP, CCNO, SUSD2, CELSR2, PGAP6, DDIT4, GLB1, CYSTM1, ADIRF, DHRS7, TPK1, SIDT2, KIF21A, GPD1L, MLPH, NHERF1, TOB2, SERP1,
ID1, RNVU1-18, ALCAM, IFIH1, ARRDC4, ANXA3, CHFR, RAB32, STAT1, VAMP7, TAF15, NCOA4, NFKB1, NPC2, SAMD9, DUS4L, ARPC5, RAC1, DDX60, CRISPLD2, PRSS23, THBS3, MAP7D1, PPIC, TMEM170A,
CYP26B1, DOCK11, MX1, CRYZ, RN7SK, RCAN1, TDRD7, PTPN4, RNU6-15P, UGDH, PLA2G10, XBP1, UBE2E1, LAMC1, MATN3, KLF6, ZNF75A, NPDC1, C6orf47, CPNE4, CAP2, ANAPC16, SUMF1, ZYX, RRAS,
MYL12A, PDXDC1, UBE2E2, SEC24D, GPC5, MAP3K1, RNU1-1, BST2, ZNF277, MYO5A, TMEM150A, SLC39A1, RNA5S9, MANBA, C18orf32, SMCO4, RAB39B, CADM1, TSPAN15, PROM2, HACD1, OSBPL10, JDP2, IDH1, SLC7A5,
MGST3, S100P, DCBLD2, GRAMD4, PAM, ANKIB1, PRRT3, SIAH2, GALNT7, KLHDC2, MEX3C, COBLL1, GCA, NPNT, HEBP2, SPRED1, TMCO1, RFTN1, ANXA4, TRAM2, RHOB, ZNF83, CDH1, RNASEL, MTHFD2,
SLC25A36, CHSY1, P4HA1, APLP2, CYP1B1, PEDS1, PYGL, UBE2N, CSPP1, ANKRD1, S100A10, CCDC92, BCLAF3, HMGN4, LYPD1, TUBB3, SLC22A5, IFI6, NRBP2, TMEM65, BCL2L13, TMED5, PTGER4, KLF4, DNAJC10,
ST13

Down-regulated or lower (274):
AAMP, ACKR3, ANKRD50, ANLN, ANP32E, APOBEC3B, ARF6, ARHGAP19, ARHGAP33, ARID5B, ASCL1, ASNSD1, ASPM, ATAD2, AURKA, AURKB, BASP1, BCL2L12, BRCA1, BUB1, BUD31, CAMK2N1, CAPN5, CAT, CBX6,
CCNA2, CCNB1, CCNB2, CCNF, CCT2, CDC20, CDC25B, CDC45, CDC50A, CDCA5, CDCA8, CDK1, CDT1, CEBPA, CENPE, CENPK, CENPN, CENPW, CHCHD2, CHTOP, CHURC1, CIRBP, CIT, CKAP2, CKAP2L,
CKS1B, CKS2, CLDN3, CLDND1, CMSS1, COPRS, COX20, CRABP2, CSE1L, CT83, CTXN1, CYB5R3, DCAF7, DCK, DCPH1, DDA1, DLGAP5, DNAJC9, DNALI1, DTD1, DYNLT2B, E2F2, EAF1, EBNA1BP2, EBP,
EGR1, EIF2A, EIF4B, ELF3, EPHA4, ERH, ERMP1, ESR1, FANCI, FBXO33, FEN1, FOXJ2, FSCN1, GAGE12C, GGH, GHR, GID8, GLO1, GMNN, GPER1, GPSM2, GSE1, H1-0, H1-10, H1-2,
H2AC18, H2AC19, H2AC20, H2AC21, H2AC25, H2AC6, H2BC21, H2BC4, H2BC6, H2BC8, H3-3B, H3-4, H3-5, H3C4, H3C7, H4C11, H4C12, H4C14, H4C3, H4C5, H4C9, HACD2, HADH, HDGF, HMCN1,
HMGB2, HMMR, HNRNPA1P10, HNRNPA1P33, HNRNPCL2, HNRNPH3, HSBP1, HSD17B12, HSPA1B, IER3, IGFBP5, IQCK, IRF2BPL, ITGB3BP, KBTBD2, KDM3B, KIF14, KIF15, KIF20A, KIF20B, KIF22, KLF5, KPNA2, KRTAP10-11, KYNU,
LANCL1, LEPROTL1, LOC390956, LRP3, LXN, LYRM1, MACROD1, MAD2L1, MAP6D1, MAPK6, MARCKS, MCM2, MELK, MIF, MND1, MUCL1, MVB12A, MXD3, MZT1, NBEA, NCAPD2, NCAPG, NDC80, NECAB1, NECAP1,
NEK2, NELL2, NHP2, NSMCE2, NSMF, NUDC, NUP37, NUSAP1, PABPC4, PACSIN3, PAFAH1B3, PBK, PCMTD2, PDK3, PDXP, PI4K2B, PLK1, PLK4, PMP22, POC1A, POLA2, PPP1R3C, PRC1, PRIM2, PSMA4,
PSMB2, PSMC3, PSMD11, PSRC1, PTTG1, RAB22A, RACGAP1, RAD51AP1, RAD51C, RANBP1, RASD1, RASL11B, RCC2, REEP5, RIPPLY3, RNF220, RNU5A-1, RNU5D-1, RPA2, RPA3, RPL13A, RPRM, RPS21, RRM1, RUMY4,
S1PR3, SAR1A, SHISA2, SLC12A2, SLC16A14, SLC35A5, SLC38A6, SLC39A6, SLC44A1, SLC5A6, SMC3, SNHG9, SNORA12, SNORA19, SNORA79, SNRPB, SOWAHC, SP4, SPC25, SPTSSA, SUZ12, TACC3, TAF9B, TCEA3, TCF3,
TDG, TFDP1, TFRC, TIMELESS, TK1, TNFRSF11B, TOMM6, TOP2A, TPI1P2, TPX2, TRIP13, TRPS1, TTF2, TTK, TUBA1A, TUBA1B, TUBA3E, TYMS, UBE2C, UBE2T, UPK2, VPS26A, YBX1, YWHAQ
